Organism: Homo sapiens
Source: Harmonizome dataset CMAP Signatures of Differentially Expressed Genes for Small Molecules
Set type: small molecule perturbation
Association: gene-small molecule associations by differential expression of gene following small molecule perturbation
Measurement: gene expression by microarray

Increased expression (97):
- EN2 (engrailed homeobox 2)
- HGF (hepatocyte growth factor)
- RASGRP2 (RAS guanyl releasing protein 2)
- RND1 (Rho family GTPase 1)
- DAPK2 (death associated protein kinase 2)
- PAOX (polyamine oxidase)
- SEC14L2 (SEC14 like lipid binding 2)
- CACNA1I (calcium voltage-gated channel subunit alpha1 I)
- CDA (cytidine deaminase)
- BDKRB2 (bradykinin receptor B2)
- TNKS2 (tankyrase 2)
- PRODH (proline dehydrogenase 1)
- HSD3B1 (hydroxy-delta-5-steroid dehydrogenase, 3 beta- and steroid delta-isomerase 1)
- PLCG1 (phospholipase C gamma 1)
- COX6A2 (cytochrome c oxidase subunit 6A2)
- ZC3H11A (zinc finger CCCH-type containing 11A)
- WNT16 (Wnt family member 16)
- CTSF (cathepsin F)
- MFAP3L (microfibril associated protein 3 like)
- TPP1 (tripeptidyl peptidase 1)
- ACSL5 (acyl-CoA synthetase long chain family member 5)
- KHSRP (KH-type splicing regulatory protein)
- TUBBP5 (tubulin beta pseudogene 5)
- HMG20B (high mobility group 20B)
- NT5M (5',3'-nucleotidase, mitochondrial)
- SLC16A5 (solute carrier family 16 member 5)
- WIZ (WIZ zinc finger)
- FER1L4 (fer-1 like family member 4 (pseudogene))
- PDE4DIP (phosphodiesterase 4D interacting protein)
- PBX2 (PBX homeobox 2)
- GRIP2 (glutamate receptor interacting protein 2)
- LOC100131532 (uncharacterized LOC100131532)
- EFNB3 (ephrin B3)
- MCF2 (MCF.2 cell line derived transforming sequence)
- B9D2 (B9 domain containing 2)
- ZSCAN18 (zinc finger and SCAN domain containing 18)
- NME5 (NME/NM23 family member 5)
- AP1S1 (adaptor related protein complex 1 subunit sigma 1)
- NGFR (nerve growth factor receptor)
- HOMER3 (homer scaffold protein 3)
- PLA2G2A (phospholipase A2 group IIA)
- POMT2 (protein O-mannosyltransferase 2)
- XIST (X inactive specific transcript)
- ZNF154 (zinc finger protein 154)
- TRIM38 (tripartite motif containing 38)
- PIP5K1A (phosphatidylinositol-4-phosphate 5-kinase type 1 alpha)
- ABCC3 (ATP binding cassette subfamily C member 3)
- KLF12 (KLF transcription factor 12)
- TNC (tenascin C)
- MYL2 (myosin light chain 2)
- CDK19 (cyclin dependent kinase 19)
- PDLIM7 (PDZ and LIM domain 7)
- DOCK4 (dedicator of cytokinesis 4)
- YIPF2 (Yip1 domain family member 2)
- CAMKK2 (calcium/calmodulin dependent protein kinase kinase 2)
- SLC35E2A (solute carrier family 35 member E2A (pseudogene))
- MED9 (mediator complex subunit 9)
- CA5B (carbonic anhydrase 5B)
- C1QB (complement C1q B chain)
- PLEKHS1 (pleckstrin homology domain containing S1)
- SZT2 (SZT2 subunit of KICSTOR complex)
- COL1A2 (collagen type I alpha 2 chain)
- TH (tyrosine hydroxylase)
- BGN (biglycan)
- GPR153 (G protein-coupled receptor 153)
- KRT6B (keratin 6B)
- INHBA (inhibin subunit beta A)
- SLIT2 (slit guidance ligand 2)
- STRA6 (signaling receptor and transporter of retinol STRA6)
- SAYSD1 (SAYSVFN motif domain containing 1)
- ZBTB18 (zinc finger and BTB domain containing 18)
- SYK (spleen associated tyrosine kinase)
- NOX1 (NADPH oxidase 1)
- JMJD4 (jumonji domain containing 4)
- JCAD (junctional cadherin 5 associated)
- WHRN (whirlin)
- SORCS3 (sortilin related VPS10 domain containing receptor 3)
- LILRB3 (leukocyte immunoglobulin like receptor B3)
- IGFBP7 (insulin like growth factor binding protein 7)
- ITGA2B (integrin subunit alpha 2b)
- LAMC3 (laminin subunit gamma 3)
- TRIM49 (tripartite motif containing 49)
- MUC6 (mucin 6, oligomeric mucus/gel-forming (gene/pseudogene))
- ZC3H7B (zinc finger CCCH-type containing 7B)
- PTPRB (protein tyrosine phosphatase receptor type B)
- HPX (hemopexin)
- CHRNA6 (cholinergic receptor nicotinic alpha 6 subunit)
- PSAT1 (phosphoserine aminotransferase 1)
- COL8A1 (collagen type VIII alpha 1 chain)
- CLEC3B (C-type lectin domain family 3 member B)
- CACTIN (cactin, spliceosome C complex subunit)
- ICAM5 (intercellular adhesion molecule 5)
- TMEM94 (transmembrane protein 94)
- SVEP1 (sushi, von Willebrand factor type A, EGF and pentraxin domain containing 1)
- RGS1 (regulator of G protein signaling 1)
- GNAT2 (G protein subunit alpha transducin 2)
- UBXN1 (UBX domain protein 1)

Decreased expression (96):
ACTL8 ADAP2 ADAT1 ALPK1 AR ARID4A B3GALT4 BAG4 C21orf91 CCDC186 CCNT1 CCZ1B CENPC DAPP1 DCAF16 DENND4C DEPDC1 DMC1 DSCAM EDEM3 EIF2S3 ERN2 F3 FAAP24 FBXW12
FGGY FIP1L1 GATC GINS4 GIT2 GNG4 GSTCD GTF2H3 GUSBP3 H1-4 HELLS IFT140 IGSF1 INCENP JHY KANSL1L KATNIP KIAA0894 KLHL27 LIG4 LIN7A LOC202181 LYPD1 MAP3K8 MBNL3
METTL16 MGC12488 MPHOSPH8 N4BP3 NDUFAF7 NR1D2 PARPBP PCYOX1 PRKAB2 PRR14L PTDSS2 PTK6 RAPGEF6 RBBP5 RFWD3 RNASEL RNF19A SCD5 SLC38A12 SLC9A2 SMG1 SPATS2 SSR3 STT3A TBC1D19
TEAD1 TM6SF1 TRIM16 TRMT2B TUT1 UBE2W UBQLN4 UNC119 USP27X USP36 VASH2 VGF XPNPEP3 XRCC2 ZNF254 ZNF324 ZNF430 ZNF611 ZNF652 ZNF721 ZNF91

Gene list: cycloserine-3562
